# Ataluren_LS 180

Organism: Homo sapiens
Source: Harmonizome dataset Tahoe Therapeutics Tahoe 100M Perturbation Atlas
Set type: drug perturbation
Association: gene-drug perturbation associations by differential expression of gene following drug perturbation
Measurement: gene expression by RNA-seq

Ataluren perturbation in LS 180 cell line (Tahoe Therapeutics)

Increased expression (100):
- LDHA (lactate dehydrogenase A)
- FAT1 (FAT atypical cadherin 1)
- ATP1B1 (ATPase Na+/K+ transporting subunit beta 1)
- EEF2 (eukaryotic translation elongation factor 2)
- HNRNPA1 (heterogeneous nuclear ribonucleoprotein A1)
- CEMIP (cell migration inducing hyaluronidase 1)
- DSCAM (DS cell adhesion molecule)
- GPRC5A (G protein-coupled receptor class C group 5 member A)
- HSP90AB1 (heat shock protein 90 alpha family class B member 1)
- NDRG1 (N-myc downstream regulated 1)
- EREG (epiregulin)
- DSPP (dentin sialophosphoprotein)
- NPM1 (nucleophosmin 1)
- MYH9 (myosin heavy chain 9)
- PGK1 (phosphoglycerate kinase 1)
- EIF1 (eukaryotic translation initiation factor 1)
- EPCAM (epithelial cell adhesion molecule)
- ANXA2 (annexin A2)
- PRELID2 (PRELI domain containing 2)
- YWHAZ (tyrosine 3-monooxygenase/tryptophan 5-monooxygenase activation protein zeta)
- CALR (calreticulin)
- P4HA1 (prolyl 4-hydroxylase subunit alpha 1)
- KRT8 (keratin 8)
- ITGA6 (integrin subunit alpha 6)
- PABPC1 (poly(A) binding protein cytoplasmic 1)
- SPTBN1 (spectrin beta, non-erythrocytic 1)
- TNFRSF10B (TNF receptor superfamily member 10b)
- FAM13A (family with sequence similarity 13 member A)
- MACF1 (microtubule actin crosslinking factor 1)
- MLEC (malectin)
- LMO7 (LIM domain 7)
- EZR (ezrin)
- KRT18 (keratin 18)
- CSNK1A1 (casein kinase 1 alpha 1)
- H1-0 (H1.0 linker histone)
- ACTN4 (actinin alpha 4)
- ARHGAP5 (Rho GTPase activating protein 5)
- PDIA6 (protein disulfide isomerase family A member 6)
- KIF5B (kinesin family member 5B)
- PTEN (phosphatase and tensin homolog)
- TMSB4X (thymosin beta 4 X-linked)
- TXNIP (thioredoxin interacting protein)
- ZFAND3 (zinc finger AN1-type containing 3)
- ITPRID2 (ITPR interacting domain containing 2)
- AREG (amphiregulin)
- AFDN (afadin, adherens junction formation factor)
- EHF (ETS homologous factor)
- KDM3A (lysine demethylase 3A)
- MUC13 (mucin 13, cell surface associated)
- SRRM2 (serine/arginine repetitive matrix 2)
- NFAT5 (nuclear factor of activated T cells 5)
- SLC7A11 (solute carrier family 7 member 11)
- ASPH (aspartate beta-hydroxylase)
- CDH17 (cadherin 17)
- MED13 (mediator complex subunit 13)
- KTN1 (kinectin 1)
- TBL1XR1 (TBL1X/Y related 1)
- RPL7A (ribosomal protein L7a)
- KDM7A (lysine demethylase 7A)
- ANKRD11 (ankyrin repeat domain 11)
- FLNB (filamin B)
- HSPA8 (heat shock protein family A (Hsp70) member 8)
- TXNRD1 (thioredoxin reductase 1)
- ENO1 (enolase 1)
- B2M (beta-2-microglobulin)
- RBM39 (RNA binding motif protein 39)
- EIF4A2 (eukaryotic translation initiation factor 4A2)
- PLAUR (plasminogen activator, urokinase receptor)
- ITGB1 (integrin subunit beta 1)
- GOLGA4 (golgin A4)
- ARL6IP1 (ARL6 interacting reticulophagy regulator 1)
- STT3B (STT3 oligosaccharyltransferase complex catalytic subunit B)
- MDM2 (MDM2 proto-oncogene)
- OGA (O-GlcNAcase)
- DDIT4 (DNA damage inducible transcript 4)
- TPM3 (tropomyosin 3)
- EEF1A1 (eukaryotic translation elongation factor 1 alpha 1)
- TMED2 (transmembrane p24 trafficking protein 2)
- ANXA11 (annexin A11)
- SFTPA2 (surfactant protein A2)
- MCL1 (MCL1 apoptosis regulator, BCL2 family member)
- CSDE1 (cold shock domain containing E1)
- USP9X (ubiquitin specific peptidase 9 X-linked)
- SET (SET nuclear proto-oncogene)
- TANC1 (tetratricopeptide repeat, ankyrin repeat and coiled-coil containing 1)
- CUL3 (cullin 3)
- SF3B1 (splicing factor 3b subunit 1)
- LRRFIP1 (LRR binding FLII interacting protein 1)
- CD46 (CD46 molecule)
- YWHAE (tyrosine 3-monooxygenase/tryptophan 5-monooxygenase activation protein epsilon)
- CANX (calnexin)
- RPL7 (ribosomal protein L7)
- SOS1 (SOS Ras/Rac guanine nucleotide exchange factor 1)
- FNBP1L (formin binding protein 1 like)
- HELZ (helicase with zinc finger)
- UBE2H (ubiquitin conjugating enzyme E2 H)
- CTSB (cathepsin B)
- TAF15 (TATA-box binding protein associated factor 15)
- APP (amyloid beta precursor protein)
- ZNF292 (zinc finger protein 292)

Decreased expression (100):
- NPSR1 (neuropeptide S receptor 1)
- TMSB10 (thymosin beta 10)
- GAPDH (glyceraldehyde-3-phosphate dehydrogenase)
- GMDS (GDP-mannose 4,6-dehydratase)
- HSP90B1 (heat shock protein 90 beta family member 1)
- POTEF (POTE ankyrin domain family member F)
- RPS6 (ribosomal protein S6)
- MUC6 (mucin 6, oligomeric mucus/gel-forming (gene/pseudogene))
- ACTG1 (actin gamma 1)
- PTMA (prothymosin alpha)
- HSP90AA1 (heat shock protein 90 alpha family class A member 1)
- PTPRK (protein tyrosine phosphatase receptor type K)
- GPHN (gephyrin)
- BCAT1 (branched chain amino acid transaminase 1)
- ALCAM (activated leukocyte cell adhesion molecule)
- MUC5B (mucin 5B, oligomeric mucus/gel-forming)
- HSPA5 (heat shock protein family A (Hsp70) member 5)
- HMGA1 (high mobility group AT-hook 1)
- MT2A (metallothionein 2A)
- MUC17 (mucin 17, cell surface associated)
- RPL35A (ribosomal protein L35a)
- MYO1E (myosin IE)
- MUC5AC (mucin 5AC, oligomeric mucus/gel-forming)
- P4HB (prolyl 4-hydroxylase subunit beta)
- RPL19 (ribosomal protein L19)
- RPLP1 (ribosomal protein lateral stalk subunit P1)
- RPLP2 (ribosomal protein lateral stalk subunit P2)
- CCND1 (cyclin D1)
- HMGB1 (high mobility group box 1)
- AGAP1 (ArfGAP with GTPase domain, ankyrin repeat and PH domain 1)
- NEBL (nebulette)
- PITPNC1 (phosphatidylinositol transfer protein cytoplasmic 1)
- PDE4D (phosphodiesterase 4D)
- VCL (vinculin)
- SLC12A2 (solute carrier family 12 member 2)
- IMMP2L (inner mitochondrial membrane peptidase subunit 2)
- EIF5B (eukaryotic translation initiation factor 5B)
- PHLDA1 (pleckstrin homology like domain family A member 1)
- SLC35F3 (solute carrier family 35 member F3)
- CD55 (CD55 molecule (Cromer blood group))
- CDKAL1 (CDKAL1 threonylcarbamoyladenosine tRNA methylthiotransferase)
- RPS8 (ribosomal protein S8)
- FHIT (fragile histidine triad diadenosine triphosphatase)
- RPL27 (ribosomal protein L27)
- LSAMP (limbic system associated membrane protein)
- AGR2 (anterior gradient 2, protein disulphide isomerase family member)
- RPS6KA5 (ribosomal protein S6 kinase A5)
- FTH1 (ferritin heavy chain 1)
- SLCO1B3-SLCO1B7 (SLCO1B3-SLCO1B7 readthrough)
- RPL21 (ribosomal protein L21)
- PPDPF (pancreatic progenitor cell differentiation and proliferation factor)
- PPARG (peroxisome proliferator activated receptor gamma)
- MGST1 (microsomal glutathione S-transferase 1)
- POU2F1 (POU class 2 homeobox 1)
- RPL9 (ribosomal protein L9)
- CCDC91 (coiled-coil domain containing 91)
- RPL35 (ribosomal protein L35)
- IGFBP4 (insulin like growth factor binding protein 4)
- GRIN2B (glutamate ionotropic receptor NMDA type subunit 2B)
- CASK (calcium/calmodulin dependent serine protein kinase)
- RNF217 (ring finger protein 217)
- B4GALNT3 (beta-1,4-N-acetyl-galactosaminyltransferase 3)
- NRN1 (neuritin 1)
- PHLDB2 (pleckstrin homology like domain family B member 2)
- RPL28 (ribosomal protein L28)
- PDLIM5 (PDZ and LIM domain 5)
- GPR39 (G protein-coupled receptor 39)
- GNB1 (G protein subunit beta 1)
- NALF1 (NALCN channel auxiliary factor 1)
- EGFR (epidermal growth factor receptor)
- ANTXR2 (ANTXR cell adhesion molecule 2)
- MECOM (MDS1 and EVI1 complex locus)
- MT1E (metallothionein 1E)
- BTG1 (BTG anti-proliferation factor 1)
- NRXN3 (neurexin 3)
- EXT1 (exostosin glycosyltransferase 1)
- HELLS (helicase, lymphoid specific)
- POF1B (POF1B actin binding protein)
- RPS5 (ribosomal protein S5)
- TUBA1B (tubulin alpha 1b)
- TFF1 (trefoil factor 1)
- TUBB (tubulin beta class I)
- VTI1A (vesicle transport through interaction with t-SNAREs 1A)
- RPL34 (ribosomal protein L34)
- KRR1 (KRR1 small subunit processome component)
- ARHGAP6 (Rho GTPase activating protein 6)
- RPL5 (ribosomal protein L5)
- ERGIC1 (endoplasmic reticulum-golgi intermediate compartment 1)
- LRP8 (LDL receptor related protein 8)
- CYB5R3 (cytochrome b5 reductase 3)
- RTN3 (reticulon 3)
- PFN1 (profilin 1)
- SH3BGRL3 (SH3 domain binding glutamate rich protein like 3)
- RPL37A (ribosomal protein L37a)
- RNF145 (ring finger protein 145)
- PKP4 (plakophilin 4)
- SEC24D (SEC24 homolog D, COPII component)
- FNDC3A (fibronectin type III domain containing 3A)
- RAD51B (RAD51 paralog B)
- KAT6B (lysine acetyltransferase 6B)
